# CRCGN015_MCF10A.TP53.M_24H:C18

Organism: Homo sapiens
Source: Harmonizome dataset Carcinogenome Chemical Perturbation Carcinogenicity Signatures
Set type: small molecule perturbation
Association: gene-small molecule perturbation associations by differential expression of gene following small molecule perturbation
Measurement: gene expression by L1000 assay

1-nitronaphthalene 11.22 um perturbation at 24 h in MCF10A.TP53.M (Carcinogenome)

Increased expression (48):
AMDHD2, SSBP2, ABHD4, GATD3, PWP2, ACAA1, PFKL, CDKN1B, TIMM22, SLC25A1, PTH1R, MTG1, FAM110B, ADGRB1, DPT, CYP46A1, POU3F2, EIF4ENIF1, AP1B1, CHAF1B, DUX4, LOXL1, CTNND2, AGPAT2, LOC102723996,
ZNF385D, ALDH4A1, SH3GL1, AKTIP, SKI, IL17RB, SMARCB1, XPA, PITPNB, PCNT, PAX6, PALM, APOBEC3F, NGRN, SNTA1, PKIG, DDTL, LMBR1, F13A1, EFNA3, ZFHX4, NCK1, ZNF14

Decreased expression (47):
OXA1L, CTNND1, RPA3, PCNA, YME1L1, THAP11, ANKRD10, ALDH7A1, HSPA1A, TIMP1, SNRPB, TRMT112, MAPKAPK3, BSCL2, TMEM230, SLC22A3, PIGV, IDH3B, ANXA2, CREB3L2, ITPA, SEC23B, DNAAF5, RPS5, ALG8,
INTS14, RUFY1, STAM, THADA, SH3BP4, ACP5, PLAUR, RPAP1, KRTAP5-2, VIPR1, STAB2, ACTR3B, FN3KRP, ADGRG6, SSR2, PANK2, SLC18A2, TRIP12, DNAJC5, PSENEN, MTPAP, PLAC8
